Organism: Mus musculus
Source: Enrichr library RNAseq Automatic GEO Signatures Mouse
Set type: genes differentially expressed between conditions of a GEO RNA-seq study

Up-regulated or higher (250):
1500011B03Rik, AC139131.1, Acp5, Adam28, Adgrd1, Agfg1, Agps, Apc-ps1, Apol7b, Ar, Arfgef1, Arl5a, Arl5b, Ascc3, Atad1, Atp11b, Atrn, AW549877, Bach2, Basp1, Bcl6, Birc6, Blnk, Bltp3b, Btnl2,
C920009B18Rik, Ccdc73, Ccnc, Ccnt2, Cd59b, Cd83, Cdc27, Cdk14, Celf2, Chd9, Chp2, Clrn1, Clstn2, Cnot6, Cnot7, Col1a1, Col1a2, Cpeb2, Cpeb4, Cplane1, Crb2, Cse1l, Cttn, Cybrd1, Cyp2u1,
Dck, Dennd1b, Dmtf1l, Dmxl1, Dnajc13, Dnm1, Dnm1l, Dpy19l4, Dram2, Dst, Edem3, Ell2, Enpp1, Eps15, Exoc5, Fam8a1, Fbxl3, Fbxl4, Fbxo30, Fchsd2, Fdxacb1, Fem1c, G430049J08Rik, Gas2l3, Gas6,
Gm12607, Gm13722, Gm14052, Gm14434, Gm15276, Gm15372, Gm15937, Gm16464, Gm16550, Gm19085, Gm2011, Gm21769, GM28048, Gm28362, Gm29487, Gm37601, Gm43213, Gm43540, Gm44248, Gm4767, Gm5316, Gm5590, Gm6501, Gm6882, Gm8850,
Gmfb, Gpcpd1, Gpr18, Gpr21, Gsk3b, Gvin-ps4, H4c16, Hpgds, I0C0044D17Rik, Inpp5f, Ints2, Ireb2, Itch, Kdm6a, Klhdc7a, Kpna1, Lilrb4b, Lims1, Lmbrd1, Lmbrd2, Lnpep, Lpp, Lrrc58, Lypla1, Lyrm1,
Lyve1, Maf, Map3k2, Marchf1, Marchf7, Mef2c, Mfsd2b, Mfsd8, Mindy2, Mkln1, Mob1b, Mrc1, Mrs2, Ms4a20, Myo3b, Myo5a, Naa15, Nacad, Nbeal1, Nexn, Noct, Nox4, Ntm, Nup42, Nus1,
Oaf, Or6z1, P2ry14, Pafah1b1, Parp8, Parva, Pign, Pik3c2a, Pikfyve, Plat, Plxnc1, Ppp6c, Prss30, Psd3, Psg19, Ptbp3, Ptp4a1, Ptpn22, Ptprc, Pum2, Pus10, Tns1, Qki, Qtman, Rab8b,
Rasa2, Rb1, Rdh19, Relch, Resf1, Rhoh, Rnf150, Rnf170, RP23-61O11.12, Rtp3, Runx1, S100pbp, Samd9l, Samtor, Sec24a, Selenot, Sema6d, Senp5, Senp7, Sgcb, Skp2, Slamf6, Slc13a1, Slc16a4, Slc26a1,
Slc30a1, Slc35a3, Nat2, Slc4a8, Rft1, Slc9a7, Smchd1, Snhg11, Snx13, Sp3, Sparc, Stap1, Stk17b, Rp2, Strn, Styk1, Syne1, Taf9b, Tgfb3, Tgfbr1, Tlr7, Tmed7, Tmem167, Tmem243, Tmem72,
Tsen34, Ttc39b, Ugcg, Ugt1a6b, Ugt3a1, Usp11, Vcpip1, Vegfd, Vps35, Washc4, Wrap53, Wwp1, Ythdc2, Ythdf3, Zdhhc21, Zfand6, Zfp101, Zfp287, Zfp597, Zfp715, Zfp871, Zfx, Zfyve16, Zmym5, Zxdb

Down-regulated or lower (250):
Abcb6 Abi3 Acadvl Acly Acot13 Adam1a Agtrap Akr1c12 Akr1c13 Aldh1l1 Ankrd54 Anp32b App Arrb1 Atp6v1f Aurka Bag3 Baiap2 Bsg C1qbp C1ra C3 Calm2 Calml4 Calr
Cby1 Ccdc149 Ccnd1 Ccsap Cdc37 Cdc6 Cenpm Cfap119 Chil3 Clk2 Clns1a Cltb Col23a1 Creb3l1 Crtap Cryl1 Cryz Cuedc2 Cxcl1 Cxxc1 Dctn1 Dglucy Dhcr24 Dlg4 Dnaja4
E130208F15Rik Ebpl Eef1d Lbp Eif3g Eif3h Emilin1 Emilin2 Endog Entrep1 Eny2 Epop Ergic1 F10 F7 Fabp5 Fam221b Fcor Fdps Fech Fgfrl1 Fkbp4 G430095P16Rik Gadd45gip1 Galnt2
Gfer Gm10156 Gm10275 GM11698 Gm13288 Gm13577 Gm14292 GM17661 Gm20708 Gm2541 Gm29094 Gm29609 GM42742 Gm4617 Gm6451 Gm8459 Gm9299 Gpatch1 Gpatch4 Gpr15 Gps2 Gstm5 H2-Ab1 H2ac19 H3f3c
Hdac11 Hddc2 Hgsnat Hspa1a Il11ra1 Il27ra Il6 Impdh2 Inka1 Irf2 Khk Kxd1 Ldlr Lmf1 Ltbp3 Ly6a2 Lyz1 M1ap Mad1l1 Mall Manf Mapk8ip1 Matcap1 Mbd3 Meis3
Mfge8 Mid1ip1 Mmp28 Mtln Muc20 Ndufa6 Ndufaf2 Ndufs2 Myc Nphp1 Nucb1 Os9 P4hb Pa2g4 Parp16 Pcbp3 Pdk2 Pdlim1 Pelp1 Pes1 Pet100 Pfdn1 Pfkm Pglyrp1 Pheta1
Pi16 Plcg1 Polr1a Polr3gl Pop5 Ppm1g Pqbp1 Prdx4 Prdx5 Prkcsh Psmg4 Ptger1 Ptgis Ptpn18 Pxylp1 Qpct R3hcc1 R3hdm4 Rab11fip3 Rarg Rbis Rbpj-ps3 Rcn1 Rcl1 Rilpl1
Rnaseh2c Rnaset2b Rnf113a2 Rnf8 RP23-325D10.3 Rpl10 Rpl13 Rpl13a Rpl14-ps1 Rpl21 Rpl26 Rpl31 Rpl32 Rpl35 Rpl35rt Rpl36a-ps2 Rplp1 Rps12 Rps23-ps1 Rps27 Rps27a Rps9 Ruvbl1 S100a1 S100a11
S100a8 S1pr5 Saa3 Sars1 Sdc1 Sdhc Sec11a Sec61b Selplg Siva1 Slpi Smn1 Sox13 Spns2 Spr Srgap3 Tbca Tcn2 Tcp11 Thbs1 Timp2 Tln2 Tmed2b Tmem141 Tmem176b
Tmem186 Tmem231 Tmprss2 Tnfrsf8 Tomm7 Tor4a Trim45 Trmt112-ps2 Tspan9 Uba52rt Ubb Ubxn1 Uqcrh Use1 Usf2 Vps72 Wbp1 Wdr6 Ybx1 Ybx3 Zbtb12 Zbtb39 Zcchc17 Zfp647 Zfp784

Set: Helminth Reactivates Latent Γ-Herpesvirus GSE58116 1
Study: GSE58116
